Gene list: MGS405 Human biceps trained male v female GSE28998
Species: Homo sapiens
Database: Enrichr library SysMyo Muscle Gene Sets
Study: GSE28998
Set type: genes differentially expressed in disease samples or models against controls
Resource: http://sys-myo.rhcloud.com/

Up-regulated or higher (5):
RPS4Y1 TXLNGY USP9Y EIF1AY KDM5D
